# BRD-K07079548_-666_HT29_6.0_h_10.0_um

Organism: Homo sapiens
Source: Harmonizome dataset LINCS L1000 CMAP Signatures of Differentially Expressed Genes for Small Molecules
Set type: small molecule perturbation
Association: gene-small molecule associations by differential expression of gene following small molecule perturbation
Measurement: gene expression by L1000 assay

Increased expression (23):
ILK, FHL2, IGF2BP3, MAGEA6, CD81, GOLM1, PRSS23, TSPAN4, FOSL1, LDLR, HMGCS1, S100A10, TRAPPC3, CCL5, NIBAN1, GALNT7, LDHB, CAPN2, PHLDA2, MSLN, NT5E, AHNAK, MSMO1

Decreased expression (33):
1060P11.3 A2M AKR1C1 AKR1C2 AKR1C3 ARMCX2 BHLHE41 CILP COL3A1 CPA3 DCN DHRS2 EDNRB ELN HES1 HEY1 HTRA1 ID4 IL1R1 LPL LUM MFAP2 MYH10 PDGFRA PTGIS
PTGS2 RBP4 RGS2 SELENOP SNX7 SPON1 TGFB3 UGT2B17
